CPC009 HA1E 6H-BRD-K18861610-10.0
Homo sapiens, Enrichr library LINCS L1000 Chem Pert

Set type: genes differentially expressed after treatment with a drug or compound
Resource: https://clue.io/

Up-regulated or higher (51):
AAK1 ABI2 ADCY1 ADGRG1 AKR7A3 ALMS1 ALOX5AP COX7A2 COX7B CYBB DNTTIP2 EIF4B ESR1 FOXM1 GAS2 GRN HCRT HSPG2 IDUA IGHM IGHMBP2 ITGA8 ITSN1 JPT2 KCNJ12
KDELR2 L1CAM MAP4K5 MYO1F NRL PIH1D1 PKLR PLSCR2 PLXDC1 PLXNA1 PMS2P5 PNOC PPP1R9A RFX1 RPAIN RPL18 SLC27A3 SLC29A1 SMYD3 TBC1D1 TLE6 TNFAIP8 ZWILCH ZWINT ZXDB
ZXDC

Down-regulated or lower (42):
- ABHD5 (abhydrolase domain containing 5, lysophosphatidic acid acyltransferase)
- ACTC1 (actin alpha cardiac muscle 1)
- ADAMTS7 (ADAM metallopeptidase with thrombospondin type 1 motif 7)
- ADAR (adenosine deaminase RNA specific)
- ANO10 (anoctamin 10)
- ANXA11 (annexin A11)
- AOC2 (amine oxidase copper containing 2)
- APOOL (apolipoprotein O like)
- ARHGAP25 (Rho GTPase activating protein 25)
- ARID5B (AT-rich interaction domain 5B)
- ATP2A3 (ATPase sarcoplasmic/endoplasmic reticulum Ca2+ transporting 3)
- BABAM2 (BRISC and BRCA1 A complex member 2)
- BCR (BCR activator of RhoGEF and GTPase)
- BZW1 (basic leucine zipper and W2 domains 1)
- C11orf71 (chromosome 11 open reading frame 71)
- CASP6 (caspase 6)
- CCDC59 (coiled-coil domain containing 59)
- CCDC92 (coiled-coil domain containing 92)
- CCHCR1 (coiled-coil alpha-helical rod protein 1)
- CDH2 (cadherin 2)
- CGREF1 (cell growth regulator with EF-hand domain 1)
- CPS1 (carbamoyl-phosphate synthase 1)
- DDX49 (DEAD-box helicase 49)
- DOK4 (docking protein 4)
- DYRK1B (dual specificity tyrosine phosphorylation regulated kinase 1B)
- EEF1G (eukaryotic translation elongation factor 1 gamma)
- FMO2 (flavin containing dimethylaniline monoxygenase 2)
- FPGS (folylpolyglutamate synthase)
- FXYD5 (FXYD domain containing ion transport regulator 5)
- GH1 (growth hormone 1)
- GNG5 (G protein subunit gamma 5)
- HARS1 (histidyl-tRNA synthetase 1)
- LDAH (lipid droplet associated hydrolase)
- NALF2 (NALCN channel auxiliary factor 2)
- POLE2 (DNA polymerase epsilon 2, accessory subunit)
- PRCP (prolylcarboxypeptidase)
- PSMD9 (proteasome 26S subunit, non-ATPase 9)
- RBM6 (RNA binding motif protein 6)
- SLC1A4 (solute carrier family 1 member 4)
- SQOR (sulfide quinone oxidoreductase)
- TMEM258 (transmembrane protein 258)
- ZNF132 (zinc finger protein 132)
